Gene list: Smad3 KO mouse GSE28598 sample 1159
Species: Mus musculus
Database: Enrichr library Gene Perturbations from GEO
Study: GSE28598
Set type: genes differentially expressed after knockdown, knockout, mutation or overexpression of the named gene
Resource: http://www.ncbi.nlm.nih.gov/geo/

Up-regulated or higher (259):
1500011B03Rik, 1810019D21Rik, 4930426D05Rik, Abca2, Abcc3, Acaa2, Acadvl, Aco2, Acot11, Adam28, Adam7, Adcy8, Adgrg2, Adss1, Akr7a5, Aldh1a1, Alpl, Ap1s2, Arl4c, Asb11, Aspg, Atp2a1, Atp2b3, Atp4a, Basp1,
BC048546, BC048679, BC094435, Bcl2l15, Bex1, Bex2, Bex4, Bglap2, Bmyc, C4bp, Ca2, Cad, Calml3, Calml4, Calr, Camsap3, Capn3, Cdc50b, Cdh16, Ceacam10, Ces5a, Chchd10, Cidea, Cldn2, Cldn3,
Cldn7, Clic6, Clu, Coq8a, Cox7a1, Cox8b, Cpt1b, Cracdl, Creld2, Crip1, Crisp4, Cryba4, Cst11, Cst12, Cst8, Cstdc2, Ctsh, Cuzd1, Cyb561, Cpn1, Cyp17a1, Dcdc2a, Ddit4l, Defb11, Defb15,
Defb2, Defb21, Defb29, Defb35, Defb41, Defb42, Derl3, Dnajc10, Dynlrb2, Eci1, Eddm13, Egr2, Elf3, Elovl3, Enpp1, Enpp5, Epcam, Eppin, Esrp1, Fabp3, Fam3c, Fbp2, Galnt12, Gamt, Gc,
Gfra1, Gja1, Gk, Glb1l3, Gm16136, Gm3579, Gm4988, Gm7334, Got2, Gpc2, Gpx3, Gpx5, Gstm5, Gstm6, Gstm7, H2-Q7, Hadha, Hadhb, Hdac11, Hdac6, Hddc2, Hexb, Hgfac, Hmgb3, Hoxb6,
Hpdl, Hyal1, Iapp, Ido1, Isg20, Isyna1, Itm2c, Kcnk1, Khdrbs3, Klrb1a, Klrb1c, Krt18, Krt8, Lad1, Lap3, Lcn12, Lcn2, Lcn5, Lcn8, Lcn9, Ldhc, Ldhd, Lipi, Lrcol1, Lypd8,
Mal, Man1a, Manf, Mapk13, Mbnl3, Mcrip2, Mfge8, Mfrp, Mid1ip1, Mmp7, Mthfd2, Muc15, Muc5b, Myh4, Nans, Ncf2, Nucb2, Nxf3, Odam, Otop1, P2rx2, P3h4, Pank1, Pate5, Pate6,
Pdia4, Pdia5, Pdk4, Pdzk1, Pdzk1ip1, Pebp1, Pemt, Perp, Ggt1, Phlda1, Pla2g7, Plin5, Pls3, Ppara, Prm2, Prom1, Prom2, Prrg3, Prss12, Prss8, Pstpip1, Ptgds, Ptprf, Pvalb, Ramp3,
Rasd1, Rbm11, Rhcg, Rhpn1, Rnase10, Rnf128, Rnf149, Rnf186, Ros1, Rps26, Sat1, Sdc1, Sdf2l1, Sec11c, Spp1, Sgpp1, Slc25a20, Slc27a2, Slc30a2, Slc37a4, Slc38a5, Slc44a4, Slc7a4, Slc7a5, Smarcd3, Smcp,
Spin2c, Spink10, Spink12, Spink2, Spink5, Spink8, Spint2, Spint4, Srd5a2, St6gal1, St8sia6, Stard10, Suclg1, Suox, Susd4, Sytl4, Tbx2, Tcf7, Teddm2, Tfap2b, Tmc5, Tmed6, Tmem150c, Tmem64, Tox3,
Tpd52l1, Tpst2, Trank1, Ucp1, Wfdc15b, Wfdc6a, Zfp185, Zfyve21

Down-regulated or lower (341):
1200015M12Rik, 1200016E24RIK, A530016L24Rik, Abcd2, Abcg2, Acp5, Acta1, Acta2, Actg2, Adamts1, Adgrd1, AI429363, Akap12, Akr1b1, Akr1b7, Ampd3, Amy1, Antxr2, Anxa1, Anxa13, Aoc3, Aox1, Apol6, Aqp2, Arrdc3,
Arxes1, Bach1, Bag3, BB144871, BC034902, Bdh1, Bnip3, Btg1, C1qa, C1qb, C1qc, C4b, Ca5b, Cald1, Capn2, Cav1, Cavin2, Cavin3, Cbr2, Ccdc80, Ccl11, Ccl6, Ccl9, Ccn1, Ccn2,
Ccnd2, Cd163, Cd1d1, Cd68, Cdc42ep1, Cdkn1a, Cdr2, Cebpd, Chchd6, Chpt1, Chst1, Chst12, Cidec, Cited1, Cited2, Cldn5, Clec10a, Clic4, Clybl, Cmklr1, Cnn1, Cnn3, Col15a1, Col4a1, Col4a2,
Cotl1, Cpne2, Cryab, Crygb, Csrp1, Ctdspl, Ctla2a, Ctla2b, Ctsc, Ctss, Dapk1, Dctn3, Dhrs3, Dmpk, Dnajb1, Dpt, Dram1, Dusp1, Dusp5, E430024C06RIK, Eci3, Eepd1, Efemp1, Egr1, Ehd1,
Emc2, Emp1, Emp3, Enpep, Errfi1, F13a1, Fabp5, Fads3, Fam13a, Fgfr1, Fgfrl1, Fhod3, Filip1l, Flna, Fn1, Fos, Fst, Fstl1, Fxyd4, Gadd45a, Gadd45g, Gata3, Gdpd3, Ghr, Gm8203,
Gnai1, Gpat3, Gpt2, Gpx1, Gsta3, Gstz1, H2az1, H2bc22, H2bc4, H4c8, H6pd, Hacd1, Hcar1, Hebp1, Heph, Hoxc8, Hpgd, Hspb6, Hspb7, Hspb8, Htra1, Idh1, Ifi205, Ifi211, Ifi27l2a,
Ifngr1, Ifrd1, Igfbp6, Igkv6-23, Igkv8-30, Ilk, Insig1, Irag1, Itga6, Itga7, Itgb1bp1, Itgb5, Itih5, Kctd10, Klf6, Klf9, Klhl2, Krt19, Lep, Lgals1, Lgals3, Lpgat1, Lpin1, Lrg1, Lrrc58,
Lrrc8a, Ltc4s, Lyve1, Lyz1, Lyz2, Map3k6, Map7d1, Mbd1, Mcam, Mcl1, Mcub, Medag, Mertk, Mest, Mfng, Mfsd2a, Mmd, Mogat1, Mrap, Mrc1, Msln, Msn, Mt1, Mt2, Myadm,
Myh11, Myl6, Myl9, Mylk, Myo1b, Myo1c, Nap1l1, Nedd4, Net1, Niban1, Niban2, Nid1, Nnat, Nnmt, Noct, Npdc1, Npr3, Nudt18, Nupr1, Olfm1, Id3, Orm1, Osbpl11, P2rx1, Pakap,
Palmd, Pcolce2, Pcp4, Pdlim3, Pdlim7, Pf4, Pgm5, Phlda3, Plaat3, Pnpla3, Rbp4, Pon3, Pparg, Ppp1r12a, Prelp, Prss23, Prxl2b, Psmd14, Ptgr1, Ptgs2, Pmp22, Tns1, Rab32, Ranbp9, Rarres2,
Rasa3, Rasl11b, Rbfox3, Rbm28, Rbms1, Reep5, Retnla, Rgcc, Rhob, Rnd3, Rnf125, Zfp36, Rock2, Rprml, Rras, Rtn2, S100a10, S100a4, S100a6, Scn7a, Sdc4, Selenow, Serpina1b, Serpina3c, Serpina3n,
Serpinb6a, Serpine1, Serpinh1, Sgcd, Sik2, Slc10a6, Slc22a3, Slc25a10, Slc43a3, Slc7a10, Slco2a1, Smpx, Smtn, Sncg, Snhg6, Snrk, Sod3, Sorbs1, Sost, Sowahc, Sox17, Srpx2, Steap4, Sucnr1, Sult1a1,
Sycp3, Synm, Synpo2, Tagln, Tenm4, Tgfb1i1, Thbd, Thbs1, Tigd2, Timp4, Tlcd2, Tmbim1, Tmcc3, Tmem120a, Tmem182, Tmem45b, Tnfrsf12a, Tnnc2, Tns2, Tpm2, Tpm4, Trarg1, Trf, Trpv2, Tsc22d3,
Tspan17, Tspan4, Tuba1a, Tuba1b, Tubb6, Uap1, Ugdh, Unc119, Upk3b, Vasn, Vcl, Vgll3, Vim, Wfdc21, Wwtr1, Xbp1
